Organism: Homo sapiens
Source: Enrichr library RNAseq Automatic GEO Signatures Human
Set type: genes differentially expressed between conditions of a GEO RNA-seq study

Up-regulated or higher (250):
A2M, VGLL3, TMEM47, TRPC4, ZYX, GPR176, CNN1, MYL12A, MACROH2A2, SRF, BCL9L, NES, LIMA1, COL19A1, B3GNT2, HLA-E, CAVIN1, JAKMIP3, MAML2, PRSS23, FOSL2, CAV1, TSPAN2, CAPZB, NEBL,
FUT9, TAGLN, IL12RB2, SLC7A10, GLB1L2, KLRG2, GCA, IAH1, HLA-C, DPY19L2P1, IL7R, RAB36, ALCAM, FUCA2, PHACTR2, UBE3A, POPDC1, TPH2, CSGALNACT1, EML6, FLNA, CARNMT1, PMP22, RBP1, CD9,
STXBP2, TAP1, ATCAY, CORO1C, FNDC10, SERINC2, WDR1, GUCY1B1, ADM, S100A11, ZNF80, CAP1, RPSA, SAMD4A, SNTB1, SIPA1L2, SLC16A10, PLAT, PALM2AKAP2, RGL1, PSME3, KCTD12, VPS25, DMKN, NLRC5,
AC002398.9, RGS2, TPM1, LGALS8, ARPC5, CTSF, TAGLN2, HERC6, HTRA3, NQO1, AFAP1, APOE, TRABD2A, LIMS2, ZBTB21, NRIP3, EFS, RTN4, ELAPOR2, HLA-A, ADAM12, MYOF, CSRP1, DDAH1, RHOD,
HSBP1, PROCR, ACTN1, VIT, KLHDC8A, SERTAD4, OAS2, CHRM3, GUCY1A1, CDH13, LMO7, RSU1, ESPN, INA, S100A6, ATP10A, SCHIP1, PLS3, KLHL5, ALPL, GLIPR1, SLC44A5, LAMC3, RAB11FIP4, CXCL14,
TUBA4A, ZNF518B, SLC12A3, PIPOX, GAB2, CCN1, NMRK1, DENND2B, THY1, KCNN3, MYH9, IPCEF1, ACTG2, TIMP2, MYH15, CDH3, B2M, IL32, TMT1A, PLPP4, CRIM1, AOPEP, DCHS1, QPCT, GIPC3,
C3orf70, FBLIM1, CPT1A, MEF2C, NEXN, KIAA1549L, GLMP, NEDD9, ST8SIA5, PDLIM7, ANXA1, PREX1, LGI2, TRHDE, CRLF1, SEL1L3, EMP1, ITGB8, CALD1, NEFL, TGFB2, INHBB, HERC5, COA3, SRPX2,
MYADM, LAMB1, MMP2, MOXD1, OXSR1, CHN2, ACTR3, DSTN, BMP7, CCDC50, PTPN3, ADCY1, CNTNAP1, KIAA0040, TIMP3, SPARCL1, VCL, GALNT10, MYL6, FERMT2, AMOT, SAMD5, PPP1CB, DCAF12L2, NPNT,
MSRB3, LRRN2, NOTUM, NUP210, COTL1, PSMB8, HLA-B, ACTA2, C14orf132, TGFB1I1, TPM4, LGALS1, FZD7, IL6R, RET, CABYR, VCAM1, UACA, RAP1GAP, MYH7B, TPM2, PTPRB, TCIM, SPARC, PELI2,
TES, COCH, KCNJ12, MYO5C, TMEM132E, RCN3, SNX19, SYT11, BECN1, FHL2, DIO2, TSPAN18, SHISAL1, ACTG1, GLIS3, PALLD, ATP2A3, LIMCH1, GLB1L3, CNTFR, PRSS12, SYNM, CGREF1, PNCK, PIK3AP1

Down-regulated or lower (250):
AASDH, ABTB3, AC091493.1, ACTB, ACTMAP, ADAMTSL1, ADIPOR1, AGAP1, AHR, ALG13, ANGPTL2, APELA, ARHGAP4, ARHGAP6, ARHGEF34P, ARHGEF5, ARHGEF6, ARNT2, ARRDC4, ARX, ATAT1, ATP8A2, AUTS2, BCAP29, BCHE,
BEX3, BEX5, BNC1, CA8, CADM1, CADM2, CAPN6, CCDC117, CCDC80, CD36, CELF2, CGAS, CHL1, CHMP4A, CHMP4C, CLEC18B, CLEC2B, CNTN1, CNTNAP3, COBLL1, COL11A1, COL26A1, CREB1, CROT, CSMD1,
CSMD3, CTD-2311M21.2, CTSC, CXADR, CYP26B1, DACH1, DACH2, DAZL, DIRC3, DOC2B, DYNLL2, E2F5, EFNA5, EIF4EBP2, ELAVL2, ENPP4, EPB41L4B, EPCAM, EPHA3, EPHA6, ERGIC1, FAM124B, FAM149B1, FAM90A1, FASTKD2,
FBXO17, FBXO45, FCGRT, FLRT2, FOXP1, FUZ, FZD10, GABRA5, GADD45G, GALNT5, GKAP1, GPC4, GPM6A, GRIA2, GSAP, HCLS1, HELZ2, HHIP, HIRIP3, HMBS, HMGA2, HMGN2, HMGN5, HOXD13, HPGD,
HPS4, HTATSF1, IDO1, IFI16, IGF2BP1, IGFBP5, IMPDH2, INPP5J, KCNK2, LDB2, LGSN, LHX2, LIN28A, LIN28B, LRFN5, LRRC1, LRRC7, LRRN1, LRRN3, MAGI2, MAP2, MAP9, MARCKS, MCRIP1, MECOM,
MED20, MFAP2, MGAT4C, MLF1, MLH1, MME, MPZ, MYO10, MYOM1, NACAD, NALF1, NAP1L3, NAV1, NAV3, NCAPH, NDUFV1, NELL1, NEUROG2, NKX2-1, NLGN1, NMNAT2, NRG1, NRP1, NUDT15, OLFM3,
OSBPL10, OSGEPL1, OTX2, PBX3, PCDH7, PCDH9, PCDHAC2, PCDHB5, PDE6B, PLAAT5, PLAG1, PLEKHH1, PLEKHM2, PLXDC2, PNPLA8, POF1B, POGK, POU5F1, PPT2, PRAME, PRDM2, PRIMA1, PTGER3, PTPRD, PTPRN2,
PXDN, QKI, RB1, RBM8A, RIMS4, RING1, ROBO1, ROBO2, RORA, RPS6KA6, RRM1, RTL8B, RUNX1T1, SATB1, SCML2, SEMA3A, SEMA6D, SEZ6L2, SFRP1, SH2D4A, SHC2, SLC17A9, SLC19A3, SLC26A7, SLC2A1,
SLC43A3, SLIT3, SLITRK3, SMARCA1, SMIM19, SNAPC5, SNPH, SOX21, SPOCK3, SRD5A3, SRI, SRRD, ST18, STAC, STAG1, STAT6, STX18, SYN3, SYT6, TAFA5, TAL1, TBC1D23, TBC1D32, TCEAL2, TCEAL3,
TCEAL8, TCEAL9, THSD7B, TMEFF2, TMEM200A, TMEM237, TMEM35A, TMEM59L, TRO, TSPAN12, TTC3P1, TUSC2, TXNIP, UBE2E3, UBQLN1, UNC79, USP32P1, WHRN, ZBTB18, ZFX, ZNF107, ZNF138, ZNF329, ZNF605, ZNF614

Gene list: Baf Yields Intra-Complex Lethalities GSE108388 1
Study: GSE108388
